Organism: Homo sapiens
Source: CM4AI KOLF21J CRISPRi Gene Perturbation Atlas, Harmonizome

Up-regulated genes (269):
ACOX1 ADAMTS7 ADCY9 ADNP2 AGAP5 AIFM1 ALCAM ANKRD16 ANKS3 ANXA4 AP3S2 APH1B APLF APOOL AQR ARL10 ARL6 ARMC1 ASPNAT ATAD2 BBIP1 BCL10 BCR BLOC1S2 BMPR1B
C1QBP CABLES1 CACFD1 CCDC28B CCNY CD63 CDC23 CDC37L1 CEP290 CHORDC1 CIAO2B CKMT1B CKS2 CLK3 CLP1 CNOT7 COA8 CORO2A CPA6 CREM CROT CRYGD CTPS1 CTXN1 CWC27
DARS2 DCTD DEPTOR DGCR2 DOCK11 DPM1 DUS4L DYNLT2B EMD EML3 EPC1 ERCC3 ERICH1 ESPL1 ETS2 EXO5 FABP5 FAM107B FAM162A FAM91A1 FANCL FARP2 FASTKD2 FBXO2 FDFT1
FEN1 FUT8 GAPVD1 GCDH GCH1 GGNBP2 GNB1L GNG5 GPR158 GRIN2A GTF2E1 GTF3A HEATR6 HES6 HMGB3 HNRNPA1L3 HNRNPF HPF1 IARS2 IER2 IGFBPL1 IGHMBP2 IMPACT ISG20L2 JPT1
KCNIP4 KCTD13 KCTD9 KDM2A KHNYN KLRB1 LACTB LAMP1 LAMP2 LATS1 LIPT1 LMNA LMTK2 LPP LSAMP LSM14A MAN2B1 MAP2K1 MAP3K3 MAPK10 MARCHF2 MAST2 MCRIP1 MCTS1 MEST
METTL4 MINDY3 MKKS MMP24OS MRPL12 MRPL37 MRPS10 MT1E MT1G MT1H MT1X N4BP2L1 NARS2 NDUFA8 NDUFB7 NDUFV1 NMRK1 NOC3L NOP14 NOXRED1 NRF1 NUBP2 NUSAP1 OSBP PAK1
PAM16 PBX3 PDHA1 PEBP1 PHKA1 PHKG2 PIGF PIGN PIM2 PKN3 PNRC2 POLE POLK POLR2J PPARD PPP2CB PRRG4 PSMA2 PSMA4 PSMD8 PSME3IP1 PTRH2 PXYLP1 RAD50 RALGPS2
RASA2 RBBP4 RC3H1 RELCH RMI2 RNF170 RNF212 ROCK2 RORB RPL17 RPL23 RPL28 RPL34 RPL36A RPL41 RPS15 RPS28 RPS8 RRAGD RRP15 RSL1D1 SAFB2 SAMD3 SCAMP4 SCRN3
SEPTIN8 SERPINE2 SF3B6 SGO1 SH2B1 SHLD2 SLC39A3 SLC39A9 SLC4A1AP SMIM20 SNTB2 SOX5 SPATS2 SPOPL SPTLC2 SRGAP2 SRR STEAP1B STK16 STK26 STX16 STX17 STX2 TAF1D TAF5
TBCEL TFB1M THBS3 TLCD3B TLNRD1 TM7SF2 TMEM141 TMEM160 TMPRSS2 TNFRSF10B TNNI3 TOMM5 TPRG1 TRIM27 TSC1 TSEN54 TSPAN4 TUBB2A TUSC1 TWF2 UCHL5 UFSP2 UNC50 UPF1 VAMP7
VAV3 VPS8 WFDC2 WNK3 WRAP53 YIF1A YIPF5 ZDHHC2 ZFYVE27 ZIK1 ZNF107 ZNF141 ZNF248 ZNF280D ZNF385D ZNF429 ZNF430 ZNF592 ZNF765

Silenced gene: EIF2S1
